Organism: Homo sapiens
Source: Harmonizome dataset Carcinogenome Chemical Perturbation Carcinogenicity Signatures
Set type: small molecule perturbation
Association: gene-small molecule perturbation associations by differential expression of gene following small molecule perturbation
Measurement: gene expression by L1000 assay

Increased expression (16):
- HERC6 (HECT and RLD domain containing E3 ubiquitin protein ligase family member 6)
- NUDT9 (nudix hydrolase 9)
- C2CD2 (C2 calcium dependent domain containing 2)
- LCN2 (lipocalin 2)
- CHMP6 (charged multivesicular body protein 6)
- GPER1 (G protein-coupled estrogen receptor 1)
- STK10 (serine/threonine kinase 10)
- HLA-DRA (major histocompatibility complex, class II, DR alpha)
- CORO1A (coronin 1A)
- P4HTM (prolyl 4-hydroxylase, transmembrane)
- NOSIP (nitric oxide synthase interacting protein)
- CEP57 (centrosomal protein 57)
- CCNF (cyclin F)
- PLSCR3 (phospholipid scramblase 3)
- CRTAP (cartilage associated protein)
- CYCS (cytochrome c, somatic)

Decreased expression (17):
LDHD, PCCB, ST6GALNAC2, CNDP2, PCNA, CCNB2, ZDHHC6, CDC20, PKIG, CPSF4, TLCD3A, FBXL12, NSDHL, ITGB1BP1, PRPF4, IDH1, OXA1L

Gene set: CRCGN009_HEPG2_24H:G10
9-ethyl-9h-carbazol-3-amine hydrochloride 5.0 um perturbation at 24 h in HEPG2 (Carcinogenome)
